Organism: Homo sapiens
Source: Enrichr library RummaGEO DrugPerturbations 2025 (part 1 of 2)
Set type: genes differentially expressed after treatment with a drug or compound
Resource: https://rummageo.com/

Up-regulated or higher (1897):
AACS, AARS1, ABCB10, ABCD2, ABCG2, ABHD10, ABHD11, ABHD12, ABHD14B, ABLIM1, ABR, ACAA2, ACACB, ACADM, ACAP1, ACBD4, ACBD7, ACD, ACKR4, ACLY, ACOD1, ACOT7, ACP6, ACSL1, ACSL3,
ACSL4, ACSS1, ACSS2, ACTN1, ACTR1B, ACVR2B, ACY1, ADA, ADAM11, ADAM19, ADAM8, ADAP1, ADCK2, ADCY8, ADGRG5, ADI1, ADIPOR2, ADISSP, ADNP2, ADO, AFAP1L2, AFG3L2, AGA, AGAP3, AGMAT,
AGO2, AGPAT2, AGPAT3, AGRN, AGTRAP, AHCYL1, AICDA, AIG1, AIMP2, AK3, AK4, AKAP11, AKR1B1, AKR7A2, AKT1, ALCAM, ALDH1B1, ALDH1L2, ALDH3A2, ALDH5A1, ALDH6A1, ALG10B, ALG9, ALMS1, ALOX5AP,
ALYREF, AMDHD2, AMER1, AMZ1, ANAPC1, ANKLE1, ANKRD16, ANKRD26, ANKRD44, ANKRD9, ANKS6, ANLN, ANO6, ANP32A, ANP32B, ANXA11, ANXA5, APBA1, APEH, APLP1, APLP2, APOBEC3B, APOBEC3H, APOL3, APPL1,
AQP3, ARF3, ARF5, ARHGAP11A, ARHGAP21, ARHGAP31, ARHGAP4, ARHGDIB, ARHGEF2, ARHGEF25, ARHGEF3, ARHGEF39, ARHGEF40, ARL4C, ARL5A, ARL6IP1, ARL6IP5, ARL6IP6, ARMC10, ARRB1, ARV1, ASB13, ASF1B, ASIC1, ASL,
ASPM, ASPNAT, ASRGL1, ATAD2, ATAD5, ATG16L2, ATIC, ATP11A, ATP11C, ATP1A3, ATP1B1, ATP2A3, ATP5F1A, ATP5F1B, ATP5IF1, ATP6V0E2, ATP7B, ATP8B2, ATPAF1, ATRAID, ATRIP, AUNIP, AURKA, AURKB, B3GAT3,
B3GLCT, B3GNT2, B4GALT2, B4GALT6, B4GAT1, BAIAP2L1, BARD1, BASP1, BATF3, BAX, BAZ1B, BBS2, BCAS4, BCAT1, BCHE, BCKDK, BCL2, BCL7C, BCL9L, BCOR, BCR, BHLHA15, BHLHE41, BIRC5, BIVM,
BLVRA, BMAL2, BMP2K, BMP8A, BMP8B, BORA, BRCA1, BRCA2, BRD3, BRD3OS, BRI3BP, BRIP1, BTK, BUB1, BUB1B, BUB3, C11orf24, C12orf75, C18orf54, C1D, C1orf198, C1orf21, C1QBP, C21orf58, C2orf81,
C3orf80, C4orf46, C9orf40, CA2, CACNB3, CACNG6, CADM1, CALHM1, CALM1, CALM2, CAMK1D, CAMKK2, CAMKV, CAPN2, CARD11, CARD16, CARHSP1, CARMIL1, CARMIL2, CARNMT1, CASP1, CASP2, CAV1, CBFA2T3, CBFB,
CBR4, CBX1, CBX2, CBX3, CBX5, CCDC102A, CCDC136, CCDC138, CCDC25, CCDC34, CCDC50, CCDC51, CCDC74A, CCDC85B, CCL5, CCM2, CCNA2, CCNB1, CCNB2, CCND1, CCND2, CCNE1, CCNF, CCNI, CCNY,
CCNYL1, CD151, CD247, CD38, CD3E, CD4, CD44, CD79B, CDA, CDC20, CDC25A, CDC25B, CDC25C, CDC45, CDC6, CDC7, CDCA2, CDCA3, CDCA4, CDCA5, CDCA7, CDCA7L, CDCA8, CDK1, CDK17,
CDK18, CDK2, CDK2AP1, CDK4, CDK6, CDKN3, CDT1, CDYL2, CELSR2, CENPA, CENPB, CENPE, CENPF, CENPH, CENPI, CENPK, CENPM, CENPN, CENPO, CENPP, CENPS-CORT, CENPU, CENPV, CEP41, CEP55,
CEP78, CERCAM, CERK, CERS6, CETN3, CFAP20, CFAP263, CFDP1, CGAS, CGGBP1, CGN, CHAC2, CHAF1A, CHAF1B, CHAMP1, CHCHD10, CHD1L, CHD4, CHEK1, CHLSN, CHN1, CHPF, CHPT1, CHST11, CHST14,
CHST4, CHSY1, CHTF8, CIP2A, CISD3, CKAP2, CKAP2L, CKAP5, CKB, CKLF, CKS1B, CKS2, CLCN4, CLCN5, CLEC2L, CLMN, CLN6, CLSPN, CLSTN1, CLTCL1, CMAS, CMBL, CMC1, CMTM3, CMTM7,
CNKSR2, CNN2, CNPY2, CNPY3, CNRIP1, CNTNAP1, COA1, COBLL1, COCH, COL27A1, COL4A4, COLGALT1, COMTD1, COPRS, COPS8, COQ2, COQ5, COQ9, CORO1A, CORO1B, CORO1C, CORO2A, COTL1, COX18, COX8A,
CPLX1, CPNE7, CPOX, CPSF3, CPT1A, CPT2, CRACD, CRACR2B, CREG1, CRKL, CRTAP, CRYL1, CSE1L, CSK, CSRP1, CSTB, CTCF, CTDSP1, CTDSP2, CTDSPL2, CTNNBIP1, CTPS2, CTSC, CTSS, CXADR,
CXCR3, CXCR4, CXXC5, CYB561, CYB561A3, CYB5A, CYBA, CYCS, CYP2U1, CYP4V2, D2HGDH, DAAM1, DAB2IP, DARS1, DARS2, DBF4B, DBI, DBN1, DCAF7, DCK, DCLRE1B, DCTPP1, DCXR, DDB2, DDI2,
DDX11, DEK, DEMA1, DENND10, DENND4B, DENND6B, DEPDC1, DEPDC1B, DERA, DGCR8, DGKD, DGKH, DGUOK, DHCR24, DHCR7, DHDDS, DHFR, DHRS11, DHRS2, DHRS4L2, DHTKD1, DHX33, DIAPH3, DIS3L, DIXDC1,
DLAT, DLGAP5, DMAC1, DMTN, DMXL2, DNA2, DNAH6, DNAJC10, DNAJC14, DNAJC19, DNAJC9, DNASE1L1, DNMT1, DNMT3A, DNMT3B, DNPEP, DOCK10, DONSON, DPY19L1, DPYD, DPYSL2, DSCC1, DSN1, DTD1, DTL,
DTNA, DTX4, DTYMK, DUSP3, DUSP6, DUSP7, DUT, DVL2, DYNC2I2, DYNLT2B, DYRK2, E2F1, E2F2, E2F7, E2F8, EBPL, ECE1, ECH1, ECHS1, ECT2, EEF2K, EEFSEC, EEIG2, EFHD2, EFR3B,
EHD3, EHMT2, EIF1AX, EIF4EBP1, EIF4EBP2, ELOVL6, EMB, EME1, EML1, EML4, ENAH, ENDOD1, ENO3, ENOSF1, ENPP1, EPHB2, EPHB6, EPOP, EPS8, EPS8L2, ERAP1, ERCC6L, ERGIC1, ERI2, ERMP1,
ERO1A, ERP29, ESCO2, ESPL1, ESYT1, ETFB, ETV4, ETV5, EVI2B, EVL, EXO1, EZH2, F8A1, FAABTP, FABP5, FABP6, FADS2, FAHD2A, FAHD2B, FAIM, FAM107B, FAM111A, FAM111B, FAM120A, FAM171A1,
FAM234A, FAM3C, FAM81A, FANCA, FANCC, FANCD2, FANCF, FANCG, FANCI, FBN1, FBXL15, FBXL16, FBXO4, FBXO41, FBXO5, FCHSD2, FCRL4, FCRL5, FCRLA, FCRLB, FDX1, FECH, FEN1, FERMT1, FHOD1,
FIBP, FIRRM, FKBP11, FKBP3, FKBP4, FKBP5, FLII, FLNB, FLOT2, FMC1-LUC7L2, FMNL1, FMNL2, FMNL3, FN3KRP, FNBP1L, FNIP2, FOXK1, FOXM1, FOXN2, FOXN3, FOXP4, FOXRED2, FRAT2, FRY, FRYL,
FUOM, FUS, FZD1, FZD2, FZD4, FZR1, G6PC3, GAA, GABPB2, GALE, GALK1, GALNT1, GALNT12, GALNT15, GALNT6, GAMT, GAS6, GATA3, GATD3, GCHFR, GCSH, GDF11, GEMIN4, GFI1, GGCT,
GGH, GGT7, GHDC, GIMAP8, GINS1, GINS2, GINS4, GJD3, GLB1, GLDC, GLE1, GLIPR2, GLIS2, GLRX5, GLUL, GLYAT, GM2A, GMCL1, GMNN, GMPS, GNA12, GNAI2, GNAS, GNB2, GOLGA8S,
GOLIM4, GOLM1, GOLPH3, GOT2, GPAM, GPC1, GPC6, GPD1L, GPR153, GPR160, GPRC5D, GPRIN1, GPRIN3, GPSM2, GPT2, GPX1, GPX7, GRAMD4, GRID1, GRK2, GRK3, GRK6, GRM3, GRSF1, GSTCD,
GSTK1, GSTM4, GSTO2, GTF2I, GTSE1, GUCD1, GUF1, GXYLT1, H1-2, H2AC25, H2AC6, H2AX, H2AZ1, H2AZ2, H2BC11, H2BC12, H2BC5, H3-3B, H4C15, HACD2, HACD3, HADH, HAPLN3, HASPIN, HAT1,
HAUS1, HAUS4, HAUS6, HCN3, HDAC1, HDAC7, HEG1, HELLS, HEXB, HIBADH, HID1, HILPDA, HINT2, HIP1, HIP1R, HIRIP3, HJURP, HLA-A, HLA-B, HLA-C, HLA-F, HLTF, HMGB1, HMGB2, HMGB3,
HMGN1, HMGN2, HMMR, HNRNPA0, HNRNPAB, HNRNPD, HNRNPF, HNRNPH3, HNRNPL, HNRNPLL, HNRNPR, HNRNPUL2, HOOK2, HOXB9, HPCAL1, HPCAL4, HPDL, HPGD, HPRT1, HPS3, HROB, HS2ST1, HSDL2, HVCN1, IARS2,
ICAM2, ICMT, IDH2, IDH3A, IFNAR2, IFT57, IKBIP, IKZF1, IL16, IL22RA1, IL2RB, IL4R, IMPA2, IMPACT, IMPDH1, IMPDH2, INAFM2, INAVA, INCENP, INPP5D, IPO5, IQGAP2, IQGAP3, IQSEC3, IRAG2,
IRAK1, IRAK2, IRF2, IRF5, IRS1, ISOC1, ITGA3, ITGA4, ITGA6, ITGAL, ITGB3BP, ITGB7, ITM2B, ITM2C, ITPR1, ITPR3, ITPRIP, ITPRIPL2, IVD, JADE1, JADE2, JADE3, JAG2, JAKMIP1, JAM2,
JAM3, JPT1, JSRP1, KANK1, KANK2, KAT14, KAZALD1, KCNC4, KCNMB4, KCNS3, KCTD1, KDELR3, KDM1B, KHDRBS3, KHK, KIAA0040, KIAA0930, KIAA1549, KIAA1671, KIF11, KIF14, KIF15, KIF18A, KIF18B, KIF1C,
KIF20A, KIF20B, KIF22, KIF23, KIF24, KIF2A, KIF2C, KIF3C, KIF4A, KIF5C, KIFC1, KLF2, KLHL22, KLHL23, KLHL42, KLHL8, KNL1, KNSTRN, KNTC1, KPNB1, KRCC1, KREMEN2, KRT8, L2HGDH, LACTB,
LACTB2, LAMC1, LAMP3, LANCL1, LARS1, LARS2, LCLAT1, LDHA, LDHB, LDLRAD4, LEFTY2, LGALS1, LILRA2, LILRB1, LILRB4, LIMD2, LIMK2, LIN28B, LITAF, LMNB1, LMNB2, LMO7, LOXL4, LPCAT1, LPCAT4,
LRBA, LRFN4, LRIG1, LRP11, LRP5, LRR1, LRRC20, LRRC45, LRRC61, LRRC8C, LRRC8D, LRRCC1, LRRFIP1, LSM14B, LSM2, LSM4, LSM5, LSM6, LSP1, LSR, LTBP1, LTBP3, LY6E, LY75-CD302, LYN,
MACC1, MAD2L1, MAD2L2, MAGED4, MAGEF1, MAGOHB, MAN1C1, MANEAL, MAP2K6, MAP3K1, MAP3K20, MAP3K21, MAP4K1, MAP4K4, MAPK13, MARCHF9, MARCKSL1, MARS2, MARVELD1, MASTL, MAVS, MAZ, MBNL3, MBOAT2, MBTPS2,
MCC, MCCC2, MCIDAS, MCM10, MCM3, MCM4, MCM5, MCM6, MCM7, MCM8, MCMBP, MCOLN3, MCUB, MDFIC, MDH1, MDH2, MDK, MDP1, MED12L, MED14, MELK, MELTF, MEST, METAP2, METTL21A,
METTL26, METTL5, MEX3D, MFGE8, MFHAS1, MFSD6, MIB1, MICAL3, MIDEAS, MIMS2, MIPEP, MIS18A, MIS18BP1, MKI67, MLC1, MLH1, MLLT3, MLST8, MMAB, MMACHC, MMD, MMP1, MMP15, MMS22L, MND1,
MOV10, MPP2, MPP3, MPRIP, MPST, MRM1, MRM2, MRPL12, MRPL16, MRPL17, MRPL35, MRPL39, MRPL49, MRPS18B, MRPS26, MRPS34, MRPS5, MRTFB, MSH2, MSH5, MSH6, MSRB2, MTA3, MTCL1, MTCL2,
MTFMT, MTFP1, MTHFD1, MTHFD2, MTR, MTURN, MTX2, MUSK, MYB, MYBL2, MYBPC2, MYCBP, MYD88, MYEF2, MYH10, MYH15, MYL12A, MYLK, MYO19, MYO1E, MYOM2, MYORG, MZB1, MZT1, MZT2A,
MZT2B, N4BP2, NAAA, NAB1, NABP2, NAGA, NAGLU, NANOS3, NASP, NCAM1, NCAPD2, NCAPD3, NCAPG, NCAPG2, NCAPH, NCEH1, NCKIPSD, NCOA3, NCOR1, NCOR2, NCS1, NDC1, NDC80, NDRG2, NDST1,
NDUFAF3, NDUFV2, NEB, NEIL3, NEK2, NEK6, NEMP1, NEMP2, NEO1, NFATC1, NFIA, NFIX, NFU1, NFXL1, NFYB, NHERF2, NIN, NIPAL1, NIPSNAP1, NIPSNAP2, NLGN2, NLRC5, NLRP4, NLRX1, NMT2,
NNT, NOL4L, NOTCH1, NPM3, NPPC, NR4A1, NRGN, NRM, NRP2, NRROS, NSD1, NSD2, NT5C1A, NT5DC2, NT5M, NUCB2, NUCKS1, NUDT1, NUDT15, NUDT16, NUDT21, NUDT6, NUDT8, NUF2, NUP107,
NUP155, NUP160, NUP210, NUP37, NUP62CL, NUSAP1, NXPH4, OAF, OAT, OBSCN, OCIAD1, OCIAD2, ODF2, OGDH, OGFRL1, OGG1, OIP5, OMA1, OPN3, ORAI1, ORC6, OSBPL1A, OSBPL5, OSBPL6, OSBPL8,
OTULINL, OXCT1, OXLD1, OXSR1, P2RX1, P2RX5, P2RX7, P2RY8, P3H4, PABIR2, PACS2, PACSIN3, PAGR1, PAICS, PALD1, PALM2AKAP2, PANK1, PAOX, PAQR4, PARP12, PARP8, PBK, PCBP2, PCCA, PCDHB11,
PCK2, PCLAF, PCLO, PCNA, PCTP, PCYOX1, PCYOX1L, PCYT2, PDE4D, PDE6D, PDE7A, PDHA1, PDHB, PDLIM1, PDS5B, PDXP, PEBP1, PECR, PEX10, PFAS, PFKFB3, PFKL, PFKP, PFN2, PGAM4,
PGAM5, PGM1, PGM2, PGM2L1, PGP, PGRMC1, PHF19, PHF7, PHGDH, PHLPP1, PHYH, PI4K2B, PIDD1, PIF1, PIGK, PIGP, PIGW, PIGX, PIK3AP1, PIK3C2B, PIKFYVE, PINK1, PIP4K2B, PITPNC1, PITPNM1,
PKIA, PKMYT1, PKN1, PKP4, PLA2G12A, PLA2G2D, PLAAT2, PLAAT3, PLAAT4, PLAGL1, PLCD3, PLCG1, PLCG2, PLCXD1, PLD4, PLEKHA2, PLEKHA7, PLEKHB1, PLEKHG4, PLEKHH3, PLEKHO1, PLK1, PLK4, PLP2, PLPP1,
PLPP3, PLS1, PLSCR3, PLXNB2, PLXNC1, PLXND1, PM20D2, PMEPA1, PMP22, PMVK, PNKD, PNMA6A, PNPO, POC1A, PODXL, POGLUT2, POLA1, POLA2, POLD1, POLD2, POLD3, POLDIP2, POLE, POLE2, POLE3,
POLK, POLR1A, POLR1B, POLR3GL, POLR3H, POLR3K, POMGNT2, POMK, POP7, POTEF, POU2F2, PPA2, PPARGC1B, PPDPF, PPIA, PPM1G, PPM1H, PPP1CA, PPP1CC, PPP1R14B, PPP1R16B, PPP1R9B, PPP2R3B, PPP3CA, PPP4R1,
PRADC1, PRC1, PRELID1, PRG2, PRICKLE1, PRIM1, PRKACB, PRKAG3, PRKAR1B, PRKAR2A, PRKAR2B, PRKCA, PRKCB, PRKCD, PRKCQ, PRKD2, PRKDC, PRKX, PRMT6, PROB1, PRPF4, PRPS2, PRR11, PRSS21, PRXL2A,
PRXL2B, PSAT1, PSIP1, PSKH1, PSMB10, PSMB9, PSMC3IP, PSMG1, PSMG3, PSRC1, PTBP3, PTDSS1, PTER, PTGR3, PTMA, PTMS, PTP4A1, PTPDC1, PTPN18, PTPN6, PTPN9, PTPRA, PTPRCAP, PTPRJ, PTPRS,
PTTG1, PUDP, PXMP2, PYCR1, PYCR2, PYCR3, PYGB, PYM1, PYROXD2, QDPR, RAB11FIP4, RAB27A, RAB31, RAB33B, RAB36, RAB37, RAB3IP, RAB43, RABL6, RAC2, RACGAP1, RAD18, RAD23A, RAD50, RAD51,
RAD51C, RAD51D, RAD54B, RAD54L, RAI1, RALB, RALY, RANBP1, RAP1GAP2, RAP2B, RASA3, RASA4, RASA4B, RASSF2, RASSF3, RASSF8, RAVER2, RB1, RBBP7, RBBP8, RBFA, RBL1, RBM15B, RBM38, RCAN2,
RCAN3, RCC1, RCC2, RCCD1, RCN1, RCSD1, RECQL, RECQL4, REEP4, REEP5, REXO2, REXO5, RFC2, RFC3, RFC4, RFC5, RFT1, RFTN1, RFWD3, RGS14, RGS16, RHNO1, RHOBTB2, RHOBTB3, RHOF,
RHPN1, RIDA, RIMKLB, RIN3, RIPOR1, RIPOR2, RITA1, RMI1, RMI2, RNASE12, RNASEH1, RNASEH2A, RNASEH2B, RNF135, RNF138, RNF144A, RNF157, RNF213, RNF26, RNPEP, RNPS1, ROCK2, RPA3, RPIA, RPL39L,
RPP25, RPUSD1, RRAD, RRM2, RTKN2, RUMY1, RUMY2, RUMY4, RUSC1, RUSF1, RUVBL1, RWDD2B, RXRA, RXYLT1, S100A10, S100A4, S100A6, S100PBP, S1PR1, S1PR4, SACK1D, SACS, SAE1, SAMD10, SAMHD1,
SAPCD2, SARDH, SARM1, SCAMP5, SCARB1, SCCPDH, SCD, SCD5, SCHIP1, SCLT1, SCLY, SCMH1, SCN8A, SCRIB, SDC1, SEC11A, SELPLG, SEMA3G, SEMA4A, SEMA4D, SENP1, SENP2, SEPSECS, SEPTIN11, SEPTIN2,
SEPTIN3, SEPTIN6, SEPTIN8, SEPTIN9, SERBP1, SERPINF1, SERPINI1, SESTD1, SET, SETBP1, SF3B3, SFMBT2, SFXN1, SGO1, SGO2, SH2B2, SH2D2A, SH2D3C, SH3BP1, SH3BP5, SH3D19, SH3KBP1, SHCBP1, SHISA5, SHMT1,
SHMT2, SIAE, SIDT1, SIGMAR1, SINHCAF, SIPA1, SIRPA, SIVA1, SKA1, SKA2, SKA3, SKIL, SLAIN2, SLC12A4, SLC16A14, SLC16A7, SLC16A9, SLC17A9, SLC19A1, SLC25A1, SLC25A10, SLC25A11, SLC25A13, SLC25A15, SLC25A19,
SLC25A23, SLC25A39, SLC25A4, SLC25A40, SLC25A43, SLC25A5, SLC27A2, SLC2A4RG, SLC2A5, SLC31A1, SLC35A2, SLC35A5, SLC35B2, SLC35B4, SLC37A4, SLC38A1, SLC38A10, SLC39A10, SLC39A8, SLC43A1, SLC43A3, SLC44A1, SLC4A11, SLC4A7, SLC50A1,
SLC66A2, SLC68A1, SLC7A1, SLCO4C1, SLF1, SLF2, SMAD3, SMAD6, SMARCC1, SMARCD2, SMC1A, SMC3, SMC4, SMC6, SMCO4, SMIM29, SMPD3, SMTN, SNAPIN, SNN, SNRNP25, SNRPB, SNRPG, SNTB1, SNX18,
SNX33, SOAT1, SOBP, SORBS3, SORT1, SOWAHD, SOX12, SOX4, SP4, SPAG16, SPAG5, SPATA13, SPATA20, SPATA31C2, SPATS2L, SPC24, SPC25, SPDL1, SPECC1, SPIB, SPIN4, SPIRE1, SPNS1, SPRED2, SPRY1,
SPTBN1, SPTBN2, SRBD1, SRD5A1, SREBF1, SRGAP2, SRGAP2B, SRP9, SRSF1, SSPN, SSR2, SSRP1, SSX2, SSX2IP, ST20-MTHFS, ST3GAL1, ST3GAL4, ST8SIA4, STARD5, STAT5A, STAT6, STAU2, STEAP3, STIL, STIM2

Set: GSE171837 0 V 1 BORTEZOMIB HUMAN
Study: GSE171837
